Gene set: Naproxen-10 mg/kg in Corn Oil-Rat-Liver-5d
Species: Rattus norvegicus
Database: Enrichr library DrugMatrix
Set type: genes differentially expressed in rat or human cells and tissues after a compound
Resource: https://ntp.niehs.nih.gov/drugmatrix/

Up-regulated or higher (302):
Acsl4, Acsm2, Acta1, Adi1, Adtrp, Ahcy, Akr1d1, Alb, Aldh6a1, Ammecr1l, Apcs, Apoa1, Apoa2, Apoe, Arf5, Arg1, Armc10, Arrdc2, As3mt, Tat, Atp1b1, Atp5f1a, Atp5mc1, Atp5pb, Atp6ap2,
Atp6v0b, Atp6v1h, Baat, Babam2, Bet1, Bri3, Bsg, Btf3, Bzw1, C13h1orf115, C18h18orf32, C1galt1c1, C1qbp, C4bpa, C5l1, Calm3, Canx, Cbr4, Cct2, Cd302, Cdc50a, Cdh1, Cdo1, CES5, Cfi,
Churc1, Cideb, Cisd1, Clu, Cmc1, Cops9, Cox14, Cox7a2l, Cp, Cpt1a, Cstb, Cyb5a, Cycs, Cyp17a1, Cyp2c6, Dcxr, Ddx27, Dhrs1, Dnaja2, Uox, Dph3, Dpys, Dusp7, Ebp, Eef1b2,
Eef1e1, Eif2s2, Ephx2, Erlin1, F5, Fabp7, Farsb, Fcf1, Fkbp11, Fmo1, Fmo5, Ftcd, G0s2, Gadd45gip1, Gchfr, Gemin6, Glul, Glyatl2, Gnpnat1, Golga7, Grpel1, Gsr, Gsta3, Haao, Hacd2,
Hacl1, Herpud1, Higd2a, Hmgcr, Hmgcs1, Hnrnpk, Hprt1, Hsd17b2, Hsd17b6, HSD3B, Hspa8, Hspe1, Iars1, Icam1, Idi1, Itih3, Itih4, Kgd4, Pnp, Lage3, Lamp1, Lamtor2, Larp4b, Larp7, Lias,
Lmcd1, LOC679725, Lrp11, Luc7l2, Lurap1l, Mat1a, Mat2b, Mbl1, Mcee, Mcrip2, Mgmt, Micos10, Mrpl17, Mrpl28, Mrpl41, Mrpl53, Mrpl9, Mrps12, Mrps23, Mrps25, Mrps33, Mrps35, Mrps7, Msmo1, Msrb1,
Mtch2, Mvk, Myl11, Naxd, Ndufa5, Ndufb11, Ndufb7, Ndufb8, Ndufs7, Nipsnap1, Nme1, Nme2, Npc2, Npm1, Nr1h4, Nr1i2, Nrbp2, Nsa2, Nubp1, Nupr1, Orm1, P4hb, Pbld1, Pdcd6ip, Pdia4,
Pemt, Pfdn1, Pfdn5, Pfkfb1, Pgam1, Phb2, Plbd2, Plpbp, Plpp2, Pnpla2, Pold4, Pole4, Polg2, Pon1, Pop5, Ppa1, Ppp1ca, Prdx4, Prkar2a, Proc, Psat1, Psma1, Psma6, Psmb10, Psmb7,
Psph, Rab11a, Ran, Rbis, Rbks, Rbp1, Rcl1, Retsat, Rexo2, RGD1561181, RGD1563521, Rmnd5a, Rnd2, Rnf128, Rnf5, Rnf7, Rpl12, Rpl18, Rpl23, Rpl35a, Rpl39, Rpl6, Rps10, Rps17, Rps19,
Rps20, Rps3a, Rps6, Rps8, S100a16, Sar1b, Sc5d, Sds, Sec11a, Sec11c, Selenof, Selenoh, Selenop, Selenow, Sephs2, Serp1, Serpina10, Serpina11, Serpina3n, Serpind1, Slc27a2, Slc37a4, Slc38a2, Slc3a2, Slc40a1,
Slc6a13, Smim14, Smim26, Snw1, Snx3, Spcs3, Spp2, Srm, Srsf11, Ssna1, Ssr2, Stap2, Stat3, Sub1, Sult1e1, Sult2a1, Tbca, Timm10, Timm13, Timm21, Timm23, Timm8a1, Tm4sf4, Tmed2, Tmem147,
Tmem14c, Tmem176a, Tmem256, Tmt1a, Tnfrsf9, Tnni2, Tomm22, Tram1, Trappc5, Trappc6a, Trir, Tsku, Tspan12, Txn1, Txnip, Ube2b, Ube2v2, Ubxn6, Ugp2, Uqcc2, Uqcrh, Usp5, Uxt, Vps29, Washc3,
Wbp2, Yrdc

Down-regulated or lower (298):
Gstt3 Sult1a1 Acta2 Gamt Slc25a25 Eif5b-ps1 Fads2 Psmc4 Fcna Abhd2 Ssx2ip Serping1 Upb1 Slc22a1 Tnfaip1 Xpo7 Tagln2 Tpcn1 Dram2 Khk Stac3 Hrg Furin Abcc6 Snx5
Cib2 Nsdhl Tmbim6 Eci3 Pah Fahd2a Pttg1ip Kank1 Fbxo7 Stard10 Lipc Acss2 Diaph1 Stmn1 Apoc1 Gusb Napa Fabp1 Pmvk Nrep Hmgn1 Tmed9 Dek Cpb2 Serpina3m
Rnaset2 Nfib Csrp1 Prg2 Swi5 Atp5mc3 Tubb4b Fasn Lrp1 Ugdh Calm2 Kcna2 Cxcl12 Apoa5 Slc46a1 Ca3 F10 Pts Glod5 Ang Shmt2 Cox7b Pitpnb Srd5a1 Map2k5
Comt Gpat4 Uso1 Esd Gstm1 Vps51 Sptbn1 Abat St3gal6 Pxmp2 Stat2 Cmtr1 Gsta2 Cyp1a2 Rcbtb2 Eif3h RGD1564906 Papss2 Gc Acaa2 Ldha Ier2 Akr7a3 Nr1h3 Rarres2
Rrp7a Laptm4b Cpa1 Rbbp7 Adipor2 Dgat2 Katnbl1 Ldhal1 Anapc2 Slc22a7 Mtarc2 Tmem150a Hmgb2 Osbpl9 Ces1c Dmap1 Acaa1b Jun Fads1 Mxd4 Tbce Phlda3 Cyp7a1 Enpp3 Nedd4
Cyp2f4 Pgrmc2 Asgr2 Acadl Fah Aif1 Crat Slco2b1 Hp Tollip Sod1 Abcb11 Ndufb10 Serf2 Dpp4 Psmd2 Slc22a18 Osgin1 Cyp3a18 Pck1 RGD1565157 Grhpr Acox2 Gucy1b2 Maob
Gnmt Cxcl1 Psma4 C3 Mgst1 Alad Prph Acads Puf60 Lyar Cyp4f6 Atf3 Dnase1l3 Atp5po Sec22b Dio1 Psmc2 Rida Sparc Pgap6 Nlgn2 LOC100125365 Mif Nae1 Popdc2
Nipsnap3a Slc19a2 Pklr Nt5e Serpina3c Tfrc Cd74 Samm50 Me1 Tmcc2 Pigr Wbp1l Btg2 G6pc1 RT1-Da Os9 Gk Septin9 Hspa5 Dnajc3 Acly Anxa1 Psme1 Vkorc1 Prdx2
Hnrnpm Creg1 Lyz2 Cyp2c22 Nfe2l2 Fetub Prodh2 Pdia3 Dnajc15 Adora3 Atp5f1c Sumo3 Avpr1a Fbxw5 Azgp1 Pmpca Smad5 Eif5 Helz2 Etfb Fgb Ninj1 Gadd45a Tln2 Abcc2
Ugt2b15 Prdx1 Urod Med11 Pgrmc1 Fth1 Arhgef19 Acsl1 Trap1 Plpp3 Rpl32 Insig2 Plac8 Pon2 Akr1c14 Rab38 Paxx Cyp2c11 Hsd17b10 Otc Pecr Oaf Lypla1 Gckr Abi1
Vtn Tsc22d1 Ddc C4bpb Alas2 H1f0 Tgoln2 Acp2 Adh1c Ppdpf Ei24 Lamp2 Psmb3 Acadm Rbm8a Fh Mgat4b Ghdc S100a9 A2m Hmga2 Clpx Mrps5 Dhrs3 Secisbp2l
Ephx1 Hao2 Zfp36l1 Rpl10 Asic3 Eef2 Tst Psma5 Cavin3 Cyp2e1 Sdhb Gls2 Flna Serpini2 Cbs Agxt2 Zfp260 Gbe1 Dstn Gdf15 Gda Myh9 Cul3
